Organism: Homo sapiens
Source: Harmonizome dataset Tahoe Therapeutics Tahoe 100M Perturbation Atlas
Set type: drug perturbation
Association: gene-drug perturbation associations by differential expression of gene following drug perturbation
Measurement: gene expression by RNA-seq

Increased expression (100):
- IGFBP1 (insulin like growth factor binding protein 1)
- ITGA2 (integrin subunit alpha 2)
- TIMP1 (TIMP metallopeptidase inhibitor 1)
- SERPINA1 (serpin family A member 1)
- PLCB1 (phospholipase C beta 1)
- SPTBN1 (spectrin beta, non-erythrocytic 1)
- RPS6 (ribosomal protein S6)
- DCBLD2 (discoidin, CUB and LCCL domain containing 2)
- SVIL (supervillin)
- RPS12 (ribosomal protein S12)
- HSP90AB1 (heat shock protein 90 alpha family class B member 1)
- C3 (complement C3)
- ANKRD1 (ankyrin repeat domain 1)
- CCL20 (C-C motif chemokine ligand 20)
- RPL37A (ribosomal protein L37a)
- NPM1 (nucleophosmin 1)
- HSP90AA1 (heat shock protein 90 alpha family class A member 1)
- RPL23 (ribosomal protein L23)
- SRRM2 (serine/arginine repetitive matrix 2)
- DSPP (dentin sialophosphoprotein)
- BCL2L1 (BCL2 like 1)
- SPATS2L (spermatogenesis associated serine rich 2 like)
- SERPINE1 (serpin family E member 1)
- INTS6 (integrator complex subunit 6)
- PDLIM5 (PDZ and LIM domain 5)
- KYNU (kynureninase)
- SLC38A2 (solute carrier family 38 member 2)
- SAMD4A (sterile alpha motif domain containing 4A)
- UBC (ubiquitin C)
- EEF2 (eukaryotic translation elongation factor 2)
- RPL5 (ribosomal protein L5)
- PEG3 (paternally expressed 3)
- RPL19 (ribosomal protein L19)
- CRIM1 (cysteine rich transmembrane BMP regulator 1)
- RPLP2 (ribosomal protein lateral stalk subunit P2)
- MBNL2 (muscleblind like splicing regulator 2)
- FOXP1 (forkhead box P1)
- PNISR (PNN interacting serine and arginine rich protein)
- FAT1 (FAT atypical cadherin 1)
- DSTN (destrin, actin depolymerizing factor)
- RPL26 (ribosomal protein L26)
- HIVEP2 (HIVEP zinc finger 2)
- TNFRSF21 (TNF receptor superfamily member 21)
- AKAP12 (A-kinase anchoring protein 12)
- TM4SF1 (transmembrane 4 L six family member 1)
- RPS3 (ribosomal protein S3)
- RPL36 (ribosomal protein L36)
- ANKRD12 (ankyrin repeat domain 12)
- RPL17-C18orf32 (RPL17-C18orf32 readthrough)
- RPL21 (ribosomal protein L21)
- LCN2 (lipocalin 2)
- PALLD (palladin, cytoskeletal associated protein)
- GAPDH (glyceraldehyde-3-phosphate dehydrogenase)
- KLF6 (KLF transcription factor 6)
- DNAH17 (dynein axonemal heavy chain 17)
- RPS25 (ribosomal protein S25)
- RPL3 (ribosomal protein L3)
- EIF5 (eukaryotic translation initiation factor 5)
- RPS19 (ribosomal protein S19)
- ACSL5 (acyl-CoA synthetase long chain family member 5)
- FERMT2 (FERM domain containing kindlin 2)
- RPL36A (ribosomal protein L36a)
- ZBTB38 (zinc finger and BTB domain containing 38)
- BPTF (bromodomain PHD finger transcription factor)
- ITGB5 (integrin subunit beta 5)
- RPS17 (ribosomal protein S17)
- CSGALNACT2 (chondroitin sulfate N-acetylgalactosaminyltransferase 2)
- RPS27A (ribosomal protein S27a)
- NSUN6 (NOP2/Sun RNA methyltransferase 6)
- ABTB2 (ankyrin repeat and BTB domain containing 2)
- JAG1 (jagged canonical Notch ligand 1)
- RPS8 (ribosomal protein S8)
- APOB (apolipoprotein B)
- TCIM (transcriptional and immune response regulator)
- DST (dystonin)
- ANKRD11 (ankyrin repeat domain 11)
- RPS15A (ribosomal protein S15a)
- RPL32 (ribosomal protein L32)
- HSP90B1 (heat shock protein 90 beta family member 1)
- CCN2 (cellular communication network factor 2)
- NFAT5 (nuclear factor of activated T cells 5)
- EIF1 (eukaryotic translation initiation factor 1)
- TNS3 (tensin 3)
- TNFSF14 (TNF superfamily member 14)
- AHR (aryl hydrocarbon receptor)
- CPE (carboxypeptidase E)
- PLEC (plectin)
- DNAJC5 (DnaJ heat shock protein family (Hsp40) member C5)
- CALM2 (calmodulin 2)
- PRRC2C (proline rich coiled-coil 2C)
- PPP3CA (protein phosphatase 3 catalytic subunit alpha)
- MYH9 (myosin heavy chain 9)
- ASAP2 (ArfGAP with SH3 domain, ankyrin repeat and PH domain 2)
- HNRNPA2B1 (heterogeneous nuclear ribonucleoprotein A2/B1)
- RPL18 (ribosomal protein L18)
- RPS14 (ribosomal protein S14)
- HNMT (histamine N-methyltransferase)
- TOP1 (DNA topoisomerase I)
- FAM107B (family with sequence similarity 107 member B)
- EIF3A (eukaryotic translation initiation factor 3 subunit A)

Decreased expression (100):
IGF2, FNDC3B, GPC3, SCD, ERRFI1, ACSL4, DHRS2, ZMYND8, PLOD2, FN1, CP, AHSG, EML4, HMGA1, ERO1A, TMEM123, RBM39, PTTG1IP, KDM3A, GMDS, RPLP1, PGK1, MSI2, SDC4, VPS54,
ARFGEF2, PLIN2, NPR2, NPAS2, RUNX1, SLC38A1, IRF2BP2, GPC6, PERP, GNAS, SLC7A2, BIRC6, HSPD1, NDRG1, TFPI, RPL35A, MAML2, RERE, AFDN, PEG10, UBE2D2, LDHA, LOC112694756, SOX5, PRAG1,
NGLY1, CAMK2N1, ROCK2, PTPN12, GNB1, ATP10A, RAB1A, ZBTB20, ARFGEF3, OSMR, GBE1, PPP2R5E, RALGAPA2, ATP1B1, INSIG2, SLC25A36, B2M, FTL, PLEKHA1, DEK, EGR1, LRMDA, CDKAL1, MARCKS, MAPK14,
CYTH1, BHLHE40, RAPGEF5, EHBP1, GLG1, TRIO, TFRC, HSPA5, AMBP, TPT1, SMCHD1, RPS6KA3, MX2, UBE2K, CBFA2T2, APOA2, FOXO3, SESTD1, P4HA1, WAC, PABPC1, ZFAND3, KCMF1, RAPGEF1, FOXK2

Gene set: HI-TOPK-032_HepG2/C3A
HI-TOPK-032 perturbation in HepG2/C3A cell line (Tahoe Therapeutics)
